# Neomycin-56 mg/kg in Corn Oil-Rat-Kidney-5d

Organism: Rattus norvegicus
Source: Enrichr library DrugMatrix
Set type: genes differentially expressed in rat or human cells and tissues after a compound
Resource: https://ntp.niehs.nih.gov/drugmatrix/

Up-regulated or higher (330):
Aadat, Abcc4, Acaa1b, Acaa2, Acat1, Acp2, Acsl4, Acy1, Adamts1, Adh1c, Agxt2, Akr1b1, Alad, Ankrd13c, Ankrd37, Anp32e, Ap2m1, Apoe, Arid2, Arl2bp, Asrgl1, Atp5f1a, Atp5mc2, Atp5mc3, Atp5mf,
Atp5pb, Atp5po, Atp6ap2, Atp6v0e2, Atp6v1a, Azgp1, Bbs2, Bdh2, Bend5, Bkgd, Brk1, Brox, Btf3, Bzw1, C1h11orf58, C1qbp, Calb1, Calml4, Ccdc126, Ccl6, Ccng1, Cd63, Cdc42, Cdo1, Cdr2,
Ces1c, Cggbp1, Chpt1, Churc1, Ciapin1, Cib1, Cisd3, Clcn1, Clic5, Clpp, Clpx, Cltc, Cltrn, Cmc1, Cnn3, Cnot8, Commd9, Copb1, Coq3, Cox14, Cr1l, Crtap, Ctsl, Cxcl11, Cyb5a,
Cyp2c11, Cyp2e1, Dapl1, Dcn, Dcxr, Ddc, Dek, Dis3l, Dmac1, Dock8, Dpp4, Dstn, Dync2li1, Echdc2, Eci3, Ehd1, Eif2s2, Eif3h, Eif4g2, Emc10, Emc3, Ephx1, Ethe1, Exosc4, Fam107b,
Fam98a, Fbp1, Fcgrt, Fh, Fhl1, Fmo1, Fn3k, Fth1, Fxyd2, G6pc1, Galnt11, Gbe1, Gchfr, Get4, Gipc1, Gipc2, Glb1, Gnmt, Gnpnat1, Gpx3, Grhpr, Gsta3, Gstp1, Gtf2b, Gucy1b2,
Hbs1l, Hmgn3, Hnrnpm, Hsbp1, Hspa4, Hypk, Igfbp5, Incenp, Ing4, Inmt, Irgm, Itpa, Ivd, Ivns1abp, Jade1, Jagn1, Kdelr2, Kiaa1191, Klc4, Klhl8, Lactb2, Lage3, Lamp1, Lamtor1, Lamtor3,
Ldha, Lgals8, Lmcd1, LOC103690178, LOC302085, Lrig3, Lrpap1, Ltap1, Lypla2, Mat2b, Mcrip2, Mdh2, Mgst1, Mogs, Mpdu1, Mpst, Mrfap1, Mrpl11, Mrpl15, Mrpl17, Mrpl27, Mrpl43, Mrps35, Mtarc2, Nat8f3,
Ncbp1, Ndfip1, Ndufa3, Ndufaf8, Ndufb5, Ndufb8, Ndufs7, Nedd4, Nedd8, Nek7, Nherf1, Nifk, Nipsnap1, Nit1, Nme2, Nme3, Nomo1, Npc2, Nudt7, Osbpl9, Ostf1, Pacc1, Palm2akap2, Pbld1, Pdk2,
Pdzk1ip1, Pex12, Pex5, Pgam1, Pgcka1, Phb2, Phpt1, Pip4p2, Plin3, Plpbp, Poglut3, Polr2c, Polr2g, Pon2, Ppp1cc, Prdx1, Prdx2, Prodh2, Prom1, Prpf39, Prr14, Psat1, Psma6, Psmc1, Psmd2,
Ptcd3, Ptgds, Ptger3, Ptges, Pttg1ip, Pxmp4, Pyroxd2, Qprt, R3hcc1, Rad23b, Rbis, Rbp1, Rbpms, Rbpms2, Rere, RGD1561181, RGD1564906, Rheb, Rhoc, Rida, Rpl21, Rpl32, Rpl6, Rps10, Rps17,
Rps19, Rps20, Rps3a, Rps6, Rps8, Samm50, Sar1b, Sat2, Sc5d, Scnm1, Sec22b, Selenof, Selenoh, Sfrp2, Shb, Siral2, Slc22a1, Slc22a12, Slc22a18, Slc22a5, Slc25a30, Slc25a45, Slc35b4, Slc37a4, Slc6a18,
Slc7a7, Slco1a1, Smagp, Snrpel1, Sod1, Sostdc1, Spcs3, Spp2, Sptbn1, Ssna1, Stt3b, Sub1, Sypl1, Tcp1, Thada, Thap12, Timm17a, Timm21, Timm23, Tmed7, Tmed9, Tmem128, Tmem134, Tmem14c, Tmem167b,
Tmem178a, Tmem50a, Tmem51, Tmem69, Tmlhe, Tmt1a, Tmx2, Tprg1l, Tpt1, Trappc2l, Trappc6a, Tspan12, Tspan8, Tst, Txn1, Ufsp2, Uqcrc2, Uqcrh, Urod, Usp5, Vdac2, Vmp1, Vps29, Washc3, Wsb2,
Yipf5, Yrdc, Zdhhc20, Zfyve21, Znhit3

Down-regulated or lower (270):
Lrp2, Kansl1l, Golga7, Comt, UGT1A6, Ahcy, Pck1, S100a1, Atp5f1d, Oxsr1, Tbca, Clcnka, Psma4, Slc16a1, Trak1, Slc25a3, Tff3, Arl8b, Nlgn2, Uap1l1, Herpud1, Wbp2, Txnip, Dram2, Fermt2,
Atrnl1, Cavin3, Cd53, Plpp2, Cth, Dusp7, Slc25a25, Pmvk, Arl15, Cpeb4, Hao2, Slc6a13, Eef2, Id1, Anxa5, Klf9, Psme1, Hk1, Egf, Ammecr1l, Suclg1, Tubb4b, Cnpy3, Src, Ugdh,
Ltbp4, Cox18, C1qa, Fam20c, Nr2f6, Rab11b, Ermp1, Vps51, Hipk1, Sdcbp, Lyz2, Tmem39b, Id2, Psme4, Btg2, Srrm2, Mfge8, Crem, Ccdc47, Slc6a8, Ubl3, Zfx, Flna, Ccni, Cdh1,
Cotl1, Tmem256, Rps11, Pgrmc1, Wfdc2, Zfp36l1, Psmb7, Ctdsp1, Serping1, Tyrobp, RT1-Da, LOC120101643, Slc45a3, Itm2c, Anpep, Vegfa, RGD1563521, Ldhal1, Slc7a12, Per1, Rab11a, Ssr2, Nptxr, Mag, Cstb,
Snw1, Nrep, Cmbl, Rarres2, Gc, Hspa5, Guk1, Zeb1, Hspa8, Ndufb10, Cryab, Mesd, Pgap6, Col6a3, Sparc, Ndrg1, Bri3, Cxxc5, Slc38a3, Dpp7, Rnf10, Hspe1, Rpl39, Gramd1b, Pcbp1,
Atp5f1c, Hadhb, Chd1l, Gclm, Rab29, Tomm22, Gnb1, Pgls, Coa5, Arf4, Eln, Slc31a2, Pnrc1, Hnmt, Gadd45a, Rapgef5, Tbc1d14, Myh9, Thnsl2, Slc25a33, Pdcd6ip, Rpl10a, Cul3, Zc3h15-ps3, Echs1,
Cops6, Tsku, Tardbp, Mif, Rin2, Akr1a1, Lsm14a, Tsc22d1, Ccn2, Tpm4, Pabir1, Glod5, Plac8, Rpl23, Mpp1, Slc3a1, Depp1, Tns1, Nudt4, Ube2b, Rnf187, Cxcl12, Slc38a2, Vezf1, C1qc,
Epb41l5, Sft2d2, Msrb1, Cryz, Atp1b3, Ywhah, Khk, Ca2, Cdc50a, Id3, Rnf5, Mpc1, Psma1, Ctsh, Kgd4, Fahd2a, Immt, Cpq, Tmem252, Bmal1, Atp1b1, Hsd11b2, Tacr1, Gstm1, Ctbp1,
Tsc22d4, Apoo, Park7, Usp2, Bsg, Pgm1, Tpcn1, Cpsf3, Ubr4, Tagln, Slc22a2, Irf2bpl, LOC690109, Raly, Degs1, Bckdhb, Rnf130, Gatm, Cd74, Ndufb11, Tmed10, Tmem176a, Slc25a36, Ipmk, Marchf6,
Sdf4, Zfp36l2, Copb2, Retsat, Rab17, Popdc2, Atp5mc1, Rps15, Tspan3, Hcfc1r1, Selenop, Tceal9, Tnfrsf12a, Canx, Nedd4l, Babam2, Dab2ip, Plekha1, Spp1, Tsc22d3, Acsm2, Lgals3bp, Fads1, Pecr, Apcs,
Srsf5, Rrp7a, Enpep, Rpl10, Rbm39, Pgk1, Ndufa5, Rnaset2, Defb1, Map4k3, Taldo1, Tagln2, Fbln5, Dao, Pnp, H1f0, Sert1, Slc4a4, Prr5, Sod2
